# CPC013 SKB 24H-BRD-K69852452-10.0

Organism: Homo sapiens
Source: Enrichr library LINCS L1000 Chem Pert
Set type: genes differentially expressed after treatment with a drug or compound
Resource: https://clue.io/

Up-regulated or higher (130):
ABCA4 ADAMTS8 ADGRB2 ADH5 AICDA AKR1C1 ALDOB ALX3 AMACR AMDHD2 AMZ2 AP1S1 APC2 ASB4 ASMTL-AS1 ATP13A3 ATP1A1 AZGP1P1 B3GALT1 B3GNT1 B4GALT4 BABAM2 BCR BHLHE40 BMP15
BNC2 BRCA2 BSPRY BUB1 C5 CA12 CACNB2 CACTIN CASP6 CCL25 CCND1 CCR9 CD6 CD84 CDK2 CENPM CEP97 CHMP1B CLDN7 CNPY2 CORO1A CPPED1 CPSF6 CRK CRYBA2
CSNK2A1 DHRS12 DIPK2B DMAC2L DYNC1LI1 EEF1E1 ELK4 ERAP1 ERGIC3 ESR1 FAM149B1 FBXL6 FBXO11 FKBP1A FLJ42627 FN1 G3BP1 GABRP GHR GLRA3 GMCL1 GNAI3 GNL2 GNL3LP1 GRIN1
GUCY1B1 GYG2 GYPA H4C4 HDC HEMK1 HNRNPDL HPRT1 ITGB3 KAT7 KCNF1 KCNJ12 KHDRBS3 KLHL21 LDHC LOXL1 LSM14A LYRM1 MROH9 MTF2 NOTCH1 NPC1 NQO2 NR2F6 NREP
NUBP2 PMAIP1 PMM2 PMPCA PNLIPRP2 PRY PSMB8 PTK2B RPL39L RPP38 SDHB SGF29 SH3BP5 SIRT3 SKIC2 SLC2A6 SMNDC1 SNHG20 ST3GAL6 SYNGR3 TLE6 TMEM258 TMEM97 TRAPPC3 TWF2
URI1 UTP25 VAT1 WASHC3 ZC3H7B

Down-regulated or lower (80):
- ACKR4 (atypical chemokine receptor 4)
- ACSF2 (acyl-CoA synthetase family member 2)
- AGER (advanced glycosylation end-product specific receptor)
- AGO1 (argonaute RISC component 1)
- AJAP1 (adherens junctions associated protein 1)
- ALDH7A1 (aldehyde dehydrogenase 7 family member A1)
- ALG12 (ALG12 alpha-1,6-mannosyltransferase)
- AP3S2 (adaptor related protein complex 3 subunit sigma 2)
- ARHGEF18 (Rho/Rac guanine nucleotide exchange factor 18)
- ARMH3 (armadillo like helical domain containing 3)
- ATF4 (activating transcription factor 4)
- ATP2B2 (ATPase plasma membrane Ca2+ transporting 2)
- B9D2 (B9 domain containing 2)
- BHMT2 (betaine--homocysteine S-methyltransferase 2)
- C1RL (complement C1r subcomponent like)
- CDC25C (cell division cycle 25C)
- CHIC2 (cysteine rich hydrophobic domain 2)
- CHL1 (cell adhesion molecule L1 like)
- CHRNG (cholinergic receptor nicotinic gamma subunit)
- CNOT3 (CCR4-NOT transcription complex subunit 3)
- CNOT8 (CCR4-NOT transcription complex subunit 8)
- CNPY2 (canopy FGF signaling regulator 2)
- COPS7B (COP9 signalosome subunit 7B)
- COPS8 (COP9 signalosome subunit 8)
- COX7A2 (cytochrome c oxidase subunit 7A2)
- COX7B (cytochrome c oxidase subunit 7B)
- DCP1A (decapping mRNA 1A)
- DDR2 (discoidin domain receptor tyrosine kinase 2)
- DDX27 (DEAD-box helicase 27)
- DGCR6L (DiGeorge syndrome critical region gene 6 like)
- DNM1L (dynamin 1L)
- DRD1 (dopamine receptor D1)
- ECPAS (Ecm29 proteasome adaptor and scaffold)
- EGFR (epidermal growth factor receptor)
- ELOC (elongin C)
- FERMT2 (FERM domain containing kindlin 2)
- FTSJ1 (FtsJ RNA 2'-O-methyltransferase 1)
- GDPD5 (glycerophosphodiester phosphodiesterase domain containing 5)
- GZMK (granzyme K)
- H2BC5 (H2B clustered histone 5)
- H2BC8 (H2B clustered histone 8)
- HK1 (hexokinase 1)
- HMOX1 (heme oxygenase 1)
- ID4 (inhibitor of DNA binding 4)
- IDH3A (isocitrate dehydrogenase (NAD(+)) 3 catalytic subunit alpha)
- IMPDH1 (inosine monophosphate dehydrogenase 1)
- ITPR1 (inositol 1,4,5-trisphosphate receptor type 1)
- KAT8 (lysine acetyltransferase 8)
- KIFBP (kinesin family binding protein)
- KRT31 (keratin 31)
- LCOR (ligand dependent nuclear receptor corepressor)
- LHCGR (luteinizing hormone/choriogonadotropin receptor)
- LILRB2 (leukocyte immunoglobulin like receptor B2)
- MAPKBP1 (mitogen-activated protein kinase binding protein 1)
- MLEC (malectin)
- NEU2 (neuraminidase 2)
- NFIB (nuclear factor I B)
- NPHP4 (nephrocystin 4)
- NUDT18 (nudix hydrolase 18)
- NUP133 (nucleoporin 133)
- NUP188 (nucleoporin 188)
- P2RY14 (purinergic receptor P2Y14)
- P2RY2 (purinergic receptor P2Y2)
- PDE4DIP (phosphodiesterase 4D interacting protein)
- PLEKHH3 (pleckstrin homology, MyTH4 and FERM domain containing H3)
- PPFIBP2 (PPFIB scaffold protein 2)
- PPIA (peptidylprolyl isomerase A)
- PREPL (prolyl endopeptidase like)
- RADX (RPA1 related single stranded DNA binding protein, X-linked)
- RASA1 (RAS p21 protein activator 1)
- RETREG2 (reticulophagy regulator family member 2)
- SMARCA4 (SWI/SNF related BAF chromatin remodeling complex subunit ATPase 4)
- STAT3 (signal transducer and activator of transcription 3)
- SYTL2 (synaptotagmin like 2)
- TAOK2 (TAO kinase 2)
- TAX1BP1 (Tax1 binding protein 1)
- TCF12 (transcription factor 12)
- TEAD3 (TEA domain transcription factor 3)
- TEP1 (telomerase associated protein 1)
- TM4SF1 (transmembrane 4 L six family member 1)
